# Jak1 druginhibition mouse GSE38335 sample 1941

Organism: Mus musculus
Source: Enrichr library Gene Perturbations from GEO
Set type: genes differentially expressed after knockdown, knockout, mutation or overexpression of the named gene
Resource: http://www.ncbi.nlm.nih.gov/geo/

Up-regulated or higher (346):
Cep162, Snx31, 3830612M24, Ints6l, Gemin8, Gpt2, Fbxl16, Stx2, 3110080O07Rik, Nemp2, Cdc25b, AU015263, Tmc4, B9d2, Kcne3, Ccng2, Pitpnc1, 4930550C14Rik, Mfsd2b, Tfe3, Abca2, Ift172, Rras, Thap3, Glrp1,
AV099323, Acap1, 5730460C07Rik, Chd3, Hivep1, Rexo5, Tnfaip8l2, Plscr1l1, Ptpn22, Ahnak2, 1810010H24Rik, Tcp11l2, Oip5, 5830454E08Rik, Crebrf, 2310035P21Rik, Thra, Pde3b, Bbc3, Tacc3, Cdkn1c, Soat2, Fut7, Mpst, Rab37,
Pik3ip1, Arhgap9, Xkr5, Gls2, 4932433N03Rik, Fam178b, Coq8a, Heca, Bfsp2, Cd69, Zdhhc24, Gm4349, Wdr45, Nadk2, Bcl2, Tbc1d31, BB557941, Ppp1r35, Sipa1l1, Kpna7, Col6a3, Hk3, Dlx1, Meak7, Lama3,
Atp1a2, Ptprv, Rad51, Klhl24, N4bp2l1, Nfe2, Ifitm6, Trib3, Gpr174, Supt3, 9430015G10Rik, Bicra, Slc25a40, Mib2, Rbpms, Sec22c, Cirsr, Ciz1, Cryzl1, Optn, Ccdc136, Cd274, Ffar2, Rbl2, Tbc1d10c,
Tmem203, Tk1, Cpa3, 9530006C21Rik, Vamp5, H2bc21, Hspb6, Gm11110, Rp2, Aqp9, Nupr1, Slc22a3, Fbxl4, Tspo2, Zfp217, AI504432, Bnip3, 1810073O08Rik, Castor1, Ankrd37, Klf11, Serpinb6a, Gm7609, Angptl8, Zbtb18,
Hdac5, 4933432K03Rik, Ddx43, Cyb5r1, Fam117a, Nudt18, Nrbp2, Pik3c2g, Cd53, Pard6a, D17H6S56E-5, D18ERTD232E, Nat8, 2010004M13Rik, Slamf9, Ptgr3, Serpina3g, Cdkn2d, Zfp945, Hivep2, Sord, Prpf40b, Loxl3, Ms4a3, Mical1,
Ppm1b, Prg2, 2500002B13Rik, Klf1, Ifitm3, Tulp2, LOC100503923, Nemp1, Pierce2, Hbp1, Phf21a, Gvin1, Tjp3, 2510003B16Rik, Thbs3, D12Ertd123e, Timeless, LOC106740, Paox, Tgif1, Stard5, Pcmtd2, Neil3, Il6, Klrb1f,
Tmt1a2, Kiz, Ypel2, Bard1, Rfx5, Spats2, Gpr171, 2310001H17Rik, Dtx4, Aff3, Angptl6, Tspyl4, Iqcg, 2310050P20Rik, Ypel3, Slc6a9, A030001D16Rik, Pck2, Grhpr, Aldh18a1, Slc7a7, Fcgr1, Gm2788, Angpt1, Rgs11,
Plgrkt, Reno1, Nat9, Slc35g3, 2010315B03Rik, Rasa3, 4930431P03Rik, Niban2, a, Kif21b, Eef2k, Entpd3, Gm9895, 5830456J23Rik, Plin3, Pkn1, Rpgr, Mthfd2, Cdk6, Efhc1, Maff, Recql4, Kctd15, Vmn2r96, Dipk1b,
Frat2, Lrrc75a, Snap23, Coasy, Dguok, Phxr4, Spn, Neil1, Hyal1, Usp11, Ppp1r36dn, Pde6d, Ypel5, Oosp1, Scin, Spidr, Ifi27l2a, Mia2, Sapcd1, Col5a1, Tmem35b, Echdc3, Col4a1, Hscb, Amdhd2,
Rab44, SIGLEC5, Csprs, LOC100505274, Tmem81, Gab1, Pold4, Il23a, Dgkg, Fbxl20, Gm5817, Ica1l, Gpr34, Ubald2, Fcer1a, E2f2, Icam4, Trgv3, Gm7367, Ifitm1, Rfc2, Itga4, BC037034, Zbtb8b, Ccdc18,
Higd1c, Gch1, Eeig1, Zc3h6, Jdp2, Extl1, 3110040M04Rik, Scrn3, Epdr1, Jak2, Steep1, AI413582, Ddb2, Cma1, Tfr2, Gm5544, Rnf113a1, Avpi1, 5430421B17, Stimate, Spns3, Fcgr2b, Nudt16, Pdzph1, Trgv1,
9630013D21Rik, Zbtb16, Trgv4, AW050198, Dnajc6, Mirt1, Lmo4, Cpne1, Gadd45a, Lilrb4a, Cd200r3, A430103D13Rik, Gab2, Osbpl2, Add3, A930026B05Rik, Slc25a45, Tmc6, Dgka, Gstt2, Ctf1, BC052040, Adm2, Ccsap, Lcn2,
Gata1, Nebl, Spata21, Nipal3, Cxcr4, Slc24a3, Haus4, Cntrob, Senp7, Hook2, Gtpbp2, Ncaph, Zhx2, Tnfaip2, Phf1, Cd200r4, Pcbp4, H2-M3, Pkig, 6720407P12Rik, Ocrl

Down-regulated or lower (254):
Pik3r5, S100a6, Gemin5, Paqr7, Furin, Ncdn, Txnrd1, Il34, Enc1, Tnfsf9, Hsf2bp, Ccnyl1, Id2, Ctla2b, Rnf19b, Gan, Slc5a3, Elac2, LOC677008, Inf2, Mylk, Grwd1, Bpifc, Glod5, Peg12,
Adora3, Ift74, Polr3d, Creld2, Fgl2, Eda2r, Aars1, Cdr2, Neb, Rnf225, Tatdn2, Ddx21, Aldh3a1, C230076A16Rik, Kti12, Ctla2a, Hgh1, Slc36a2, Sertad1, Socs3, Slc6a4, Slc22a23, Dph2, Slc27a1, Snx24,
Havcr2, Dlg3, Aven, 2900054C01Rik, Arf2, Ccnj, 4930486L24Rik, Sorbs1, Klhl6, Gm7967, Usp17la, Map2k3, Nop16, 4933411B09Rik, Ppa1, Nt5dc3, Bend3, 2900072G11Rik, BB211804, Dennd2c, Mob1b, Knop1, Upp1, Mrpl48, Gzmc,
Cd244a, Vps37b, Tha1, 4632427E13Rik, Tsc22d1, Brd9, Sema4a, 2810021J22Rik, Wdr77, Mir1949, Nlrx1, Lmna, Znfx1, Hsph1, Trap1a, Rrp12, Plec, Mndal, Mtmr10, Rrp9, Phlda3, Nuak2, Usp54, Hexim1, Gp1ba,
Rnf183, Entrep3, Frmd4a, Specc1, Emc8, Pde5a, LOC100505026, Tns1, Snhg3, Capn2, Rtn4, Aoc3, GM19827, Mir17hg, Adam18, Csrnp2, Alox12, Hs6st1, Ripk1, Lyz2, Pak6, Tnfrsf12a, Snhg26, Rnf150, Sell,
Sh2d1b1, Rbak, Hras, Frmd6, Btla, Ippk, Hspa2, Mettl13, 2310033P09Rik, Treml1, Ro60, 5430427G11Rik, Trpc6, Mettl25, Pstpip1, Tpst2, Tnfsf14, Tsen54, Klhl42, Pf4, Lgals3bp, Tes, Kcnn4, Ccnb1ip1, Pilrb1,
3110001I22RIK, Slc35e3, Pinx1, Dok2, Gzmb, 5031439G07Rik, Lrpap1, Cxcr2, Tnfrsf21, Mx1, LOC100505278, Selenos, Alox5, Piwil2, Aen, Rab26os, Msra, Thg1l, Spp1, Dnaja1, Slc5a6, AIM1, Cltrn, Oaf, D9Wsu90e,
S100a4, 2810428J06Rik, Tsr2, Dnajc27, Itga6, Agpat3, Parvb, Ppcs, Plekho2, Slc6a20a, Gm16630, LOC101056043, C130013H08Rik, Gzmm, Ly75, Slc30a1, BC100530, Gpr155, Dusp14, Tsr1, Dynll1, Syt16, Taf1c, Lat, Rbm19,
Ccdc86, Sfpq, Hba-a2, 1110002E22Rik, Tnf, Snrpd3, Armc6, 9430019H13Rik, Gpatch4, Gadd45g, Slx9, Mars2, Lhpp, Tyw3, Cpa2, Ubxn8, Fosl1, Padi2, Galnt2, Slc14a1, Mcl1, Lig4, LOC102635290, Adgrd1, B230325K18Rik,
Leng1, Gfod2, Cttn, Selp, Clu, Serpinb9b, Homer1, Zbtb38, Stox1, Cish, Tmppe, 2810427A07Rik, Sco2, AI594671, Slc51a, Usp18, Aqp8, Pwp2, Azin1, Ppbp, Ccdc7b, Pitpna, Daglb, Serpinb9, Slc19a2,
Myct1, Ppfia1, Slc35d1, Cela1

Study: GSE38335
